Organism: Homo sapiens
Source: Harmonizome dataset Tahoe Therapeutics Tahoe 100M Perturbation Atlas
Set type: drug perturbation
Association: gene-drug perturbation associations by differential expression of gene following drug perturbation
Measurement: gene expression by RNA-seq

Increased expression (100):
- NAMPT (nicotinamide phosphoribosyltransferase)
- SMAD3 (SMAD family member 3)
- GPRC5A (G protein-coupled receptor class C group 5 member A)
- FAM20C (FAM20C golgi associated secretory pathway kinase)
- TRIO (trio Rho guanine nucleotide exchange factor)
- HSP90B1 (heat shock protein 90 beta family member 1)
- RBM39 (RNA binding motif protein 39)
- SOD2 (superoxide dismutase 2)
- PRELID2 (PRELI domain containing 2)
- MYH9 (myosin heavy chain 9)
- FAM13A (family with sequence similarity 13 member A)
- OS9 (OS9 endoplasmic reticulum lectin)
- NAV2 (neuron navigator 2)
- AKAP12 (A-kinase anchoring protein 12)
- KDM3A (lysine demethylase 3A)
- HIF1A (hypoxia inducible factor 1 subunit alpha)
- HNRNPA1 (heterogeneous nuclear ribonucleoprotein A1)
- EEF2 (eukaryotic translation elongation factor 2)
- APP (amyloid beta precursor protein)
- UBR5 (ubiquitin protein ligase E3 component n-recognin 5)
- OGA (O-GlcNAcase)
- HSPA5 (heat shock protein family A (Hsp70) member 5)
- TNIP1 (TNFAIP3 interacting protein 1)
- CNOT12 (CCR4-NOT transcription complex subunit 12)
- SERPINE1 (serpin family E member 1)
- DOCK5 (dedicator of cytokinesis 5)
- VEGFA (vascular endothelial growth factor A)
- SLC6A6 (solute carrier family 6 member 6)
- CEP250 (centrosomal protein 250)
- ELL2 (elongation factor for RNA polymerase II 2)
- MAP2K1 (mitogen-activated protein kinase kinase 1)
- FNDC3B (fibronectin type III domain containing 3B)
- RUNX1 (RUNX family transcription factor 1)
- SIPA1L1 (signal induced proliferation associated 1 like 1)
- AMPD3 (adenosine monophosphate deaminase 3)
- PFKP (phosphofructokinase, platelet)
- KDM2A (lysine demethylase 2A)
- HIVEP2 (HIVEP zinc finger 2)
- ANKRD11 (ankyrin repeat domain 11)
- KANSL1 (KAT8 regulatory NSL complex subunit 1)
- CTNND1 (catenin delta 1)
- DYNC1H1 (dynein cytoplasmic 1 heavy chain 1)
- NFKBIZ (NFKB inhibitor zeta)
- ANKRD36 (ankyrin repeat domain 36)
- PCBP2 (poly(rC) binding protein 2)
- UBR4 (ubiquitin protein ligase E3 component n-recognin 4)
- YEATS2 (YEATS domain containing 2)
- GRB10 (growth factor receptor bound protein 10)
- GALNT2 (polypeptide N-acetylgalactosaminyltransferase 2)
- ZNF292 (zinc finger protein 292)
- RERE (arginine-glutamic acid dipeptide repeats)
- PLOD2 (procollagen-lysine,2-oxoglutarate 5-dioxygenase 2)
- MAD1L1 (mitotic arrest deficient 1 like 1)
- UBE2O (ubiquitin conjugating enzyme E2 O)
- SUN1 (Sad1 and UNC84 domain containing 1)
- CCNY (cyclin Y)
- MLPH (melanophilin)
- EIF3B (eukaryotic translation initiation factor 3 subunit B)
- LHFPL2 (LHFPL tetraspan subfamily member 2)
- CPNE1 (copine 1)
- ADAMTS14 (ADAM metallopeptidase with thrombospondin type 1 motif 14)
- RPL3 (ribosomal protein L3)
- SIK3 (SIK family kinase 3)
- MAP4K4 (mitogen-activated protein kinase kinase kinase kinase 4)
- FLNB (filamin B)
- DSCAM (DS cell adhesion molecule)
- HNRNPU (heterogeneous nuclear ribonucleoprotein U)
- CABIN1 (calcineurin binding protein 1)
- TMSB4X (thymosin beta 4 X-linked)
- INTS1 (integrator complex subunit 1)
- AGAP1 (ArfGAP with GTPase domain, ankyrin repeat and PH domain 1)
- ARHGAP5 (Rho GTPase activating protein 5)
- BACE2 (beta-secretase 2)
- PJA2 (praja ring finger ubiquitin ligase 2)
- DPYSL3 (dihydropyrimidinase like 3)
- PFKFB3 (6-phosphofructo-2-kinase/fructose-2,6-biphosphatase 3)
- SRRM2 (serine/arginine repetitive matrix 2)
- ZNF638 (zinc finger protein 638)
- B4GALT5 (beta-1,4-galactosyltransferase 5)
- RAB27B (RAB27B, member RAS oncogene family)
- MAFK (MAF bZIP transcription factor K)
- FMNL2 (formin like 2)
- USP34 (ubiquitin specific peptidase 34)
- EEF1A1 (eukaryotic translation elongation factor 1 alpha 1)
- PARP14 (poly(ADP-ribose) polymerase family member 14)
- ESYT2 (extended synaptotagmin 2)
- NGLY1 (N-glycanase 1)
- IGF1R (insulin like growth factor 1 receptor)
- NBAS (NBAS subunit of NRZ tethering complex)
- BTAF1 (B-TFIID TATA-box binding protein associated factor 1)
- BASP1 (brain abundant membrane attached signal protein 1)
- ETV6 (ETS variant transcription factor 6)
- BHLHE40 (basic helix-loop-helix family member e40)
- HSP90AB1 (heat shock protein 90 alpha family class B member 1)
- ATP13A3 (ATPase 13A3)
- AHNAK (AHNAK nucleoprotein)
- PTTG1IP (PTTG1 interacting protein)
- DIDO1 (death inducer-obliterator 1)
- ZFAND3 (zinc finger AN1-type containing 3)
- TGM2 (transglutaminase 2)

Decreased expression (100):
GAPDH, VIM, FN1, TIMP1, LOX, TMSB10, FTL, GLCCI1, HMGA1, CDH13, HMGA2, EGR1, CXCL8, SCD, NRG1, DPYD, RPL31, MT2A, RPS12, RPL37A, RPLP1, CD55, NTN4, FTH1, RPS19,
ITPR1, MEF2A, RPL35A, RPS29, MYC, PHLDA1, RPS8, AADAC, TFPI2, RPL36, LOC102724023, RPS6, RABGEF1, DDIT3, CAMK1D, ENO1, ENO2, POTEF, ZSWIM6, IFI6, PSD3, RAI14, RASAL2, FBXO11, ABL2,
SEMA3A, IER3, IL1B, RPS11, RPL32, ERN1, SLC38A2, CYP1B1, RPS3, RPL28, VCL, TPT1, ZFP36L1, RPL34, NDRG1, IFITM3, BTG1, MAP1B, RPS23, WLS, SOS1, MSRB3, RACK1, NAP1L1, PDE4D,
POLD4, RAB7A, SERPINE2, B2M, ZNF804A, ITGA2, MYADM, RPS25, TIMP3, RPLP2, ARIH1, CLMP, OXR1, TFPI, TMEM165, RAP1B, GNAS, BLZF1, RPL9, TM4SF1, RPS5, SYT1, RPS27, PDLIM5, IFI27

Set: DTP3_NCI-H1792
DTP3 perturbation in NCI-H1792 cell line (Tahoe Therapeutics)
